# Genes Down-Regulated By 3.2 Mg/Kg PDE10A Inhibitor In Striatum Of HdhQ175 Mice GSE89505

Organism: Homo sapiens
Source: Enrichr library HDSigDB Human 2021
Set type: gene signatures collected for Huntington's disease research
Resource: https://www.hdinhd.org/

Genes (134):
- ADH7 (alcohol dehydrogenase 7 (class IV), mu or sigma polypeptide)
- SAA1 (serum amyloid A1)
- TRAV30 (T cell receptor alpha variable 30)
- BCL2L15 (BCL2 like 15)
- HTR4 (5-hydroxytryptamine receptor 4)
- CLRN3 (clarin 3)
- ZFP57 (ZFP57 zinc finger protein)
- SAA2 (serum amyloid A2)
- RAD51AP2 (RAD51 associated protein 2)
- H4C9 (H4 clustered histone 9)
- XKR9 (XK related 9)
- H2AC8 (H2A clustered histone 8)
- OTOF (otoferlin)
- MEOX2 (mesenchyme homeobox 2)
- H4C12 (H4 clustered histone 12)
- HAND1 (heart and neural crest derivatives expressed 1)
- C1QL2 (complement C1q like 2)
- TRAV34 (T cell receptor alpha variable 34)
- NLRP4 (NLR family pyrin domain containing 4)
- H4C3 (H4 clustered histone 3)
- H4C2 (H4 clustered histone 2)
- JPH2 (junctophilin 2)
- TWIST1 (twist family bHLH transcription factor 1)
- H4C13 (H4 clustered histone 13)
- BSND (barttin CLCNK type accessory subunit beta)
- ZNF648 (zinc finger protein 648)
- FUT2 (fucosyltransferase 2 (H blood group))
- TYMP (thymidine phosphorylase)
- DIO3 (iodothyronine deiodinase 3)
- VWCE (von Willebrand factor C and EGF domains)
- MYH2 (myosin heavy chain 2)
- OR52W1 (olfactory receptor family 52 subfamily W member 1)
- TRAV12-2 (T cell receptor alpha variable 12-2)
- PLEKHG6 (pleckstrin homology and RhoGEF domain containing G6)
- PMIS2 (PMIS2 transmembrane protein)
- FUT2BP (fucosyltransferase 2B, pseudogene)
- PRDX6 (peroxiredoxin 6)
- FGF10 (fibroblast growth factor 10)
- LRRC69 (leucine rich repeat containing 69)
- NRON (non-coding repressor of NFAT)
- SLC10A1 (solute carrier family 10 member 1)
- TRAV12-3 (T cell receptor alpha variable 12-3)
- SERPINA12 (serpin family A member 12)
- GOLT1A (golgi transport 1A)
- TMEM156 (transmembrane protein 156)
- DGKK (diacylglycerol kinase kappa)
- ISL2 (ISL LIM homeobox 2)
- PYHIN1 (pyrin and HIN domain family member 1)
- AGTR1 (angiotensin II receptor type 1)
- KLK9 (kallikrein related peptidase 9)
- CIDEC (cell death inducing DFFA like effector c)
- PHF11 (PHD finger protein 11)
- H4C5 (H4 clustered histone 5)
- TTC39DP (tetratricopeptide repeat domain 39D, pseudogene)
- H2AC4 (H2A clustered histone 4)
- NPY2R (neuropeptide Y receptor Y2)
- TAFA3 (TAFA chemokine like family member 3)
- TMCO5B (transmembrane and coiled-coil domains 5B (pseudogene))
- NUP50 (nucleoporin 50)
- CSF3 (colony stimulating factor 3)
- H4C4 (H4 clustered histone 4)
- CITED4 (Cbp/p300 interacting transactivator with ED-rich tail 4)
- MS4A4E (membrane spanning 4-domains A4E)
- TSHB (thyroid stimulating hormone subunit beta)
- RNF183 (ring finger protein 183)
- DUOXA1 (dual oxidase maturation factor 1)
- CCR10 (C-C motif chemokine receptor 10)
- FAM151A (family with sequence similarity 151 member A)
- ICOS (inducible T cell costimulator)
- HMMR (hyaluronan mediated motility receptor)
- NPFFR1 (neuropeptide FF receptor 1)
- SCN4A (sodium voltage-gated channel alpha subunit 4)
- IL17RE (interleukin 17 receptor E)
- KCNG2 (potassium voltage-gated channel modifier subfamily G member 2)
- RASEF (RAS and EF-hand domain containing)
- CPNE7 (copine 7)
- H4C16 (H4 histone 16)
- H4C1 (H4 clustered histone 1)
- CA1 (carbonic anhydrase 1)
- BARHL2 (BarH like homeobox 2)
- CCR8 (C-C motif chemokine receptor 8)
- PRR15 (proline rich 15)
- OR2Y1 (olfactory receptor family 2 subfamily Y member 1)
- B3GNT4 (UDP-GlcNAc:betaGal beta-1,3-N-acetylglucosaminyltransferase 4)
- MS4A4A (membrane spanning 4-domains A4A)
- NANP (N-acetylneuraminic acid phosphatase)
- CSNK2A2IP (casein kinase 2 subunit alpha' interacting protein)
- NKX6-1 (NK6 homeobox 1)
- GPR6 (G protein-coupled receptor 6)
- SOX18 (SRY-box transcription factor 18)
- MAT1A (methionine adenosyltransferase 1A)
- ASB9 (ankyrin repeat and SOCS box containing 9)
- H4C14 (H4 clustered histone 14)
- EEF1AKMT3 (EEF1A lysine methyltransferase 3)
- OR2AK2 (olfactory receptor family 2 subfamily AK member 2)
- SLC5A1 (solute carrier family 5 member 1)
- H4C11 (H4 clustered histone 11)
- MNDA (myeloid cell nuclear differentiation antigen)
- OSM (oncostatin M)
- SPP2 (secreted phosphoprotein 2)
- VRTN (vertebrae development associated)
- FAM156B (family with sequence similarity 156 member B)
- C1QTNF9B (C1q and TNF related 9B)
- STBD1 (starch binding domain 1)
- MC2R (melanocortin 2 receptor)
- HOXC6 (homeobox C6)
- TRAV12-1 (T cell receptor alpha variable 12-1)
- CYP2D7 (cytochrome P450 family 2 subfamily D member 7 (gene/pseudogene))
- H4C8 (H4 clustered histone 8)
- CDH17 (cadherin 17)
- DUSP12 (dual specificity phosphatase 12)
- NPSR1 (neuropeptide S receptor 1)
- STKLD1 (serine/threonine kinase like domain containing 1)
- CFAP77 (cilia and flagella associated protein 77)
- FAM156A (family with sequence similarity 156 member A)
- CFAP47 (cilia and flagella associated protein 47)
- FBXO39 (F-box protein 39)
- AMPD1 (adenosine monophosphate deaminase 1)
- DSG1 (desmoglein 1)
- TOPORSLP (topoisomerase I binding, arginine and serine rich like, pseudogene)
- GRM2 (glutamate metabotropic receptor 2)
- H4C15 (H4 clustered histone 15)
- KNCN (kinocilin)
- IL7 (interleukin 7)
- C1QTNF9 (C1q and TNF related 9)
- MANSC4 (MANSC domain containing 4)
- SPESP1 (sperm equatorial segment protein 1)
- PTGER2 (prostaglandin E receptor 2)
- H4C6 (H4 clustered histone 6)
- ADAD2 (adenosine deaminase domain containing 2)
- DNAJB13 (DnaJ heat shock protein family (Hsp40) member B13)
- PRDM14 (PR/SET domain 14)
- BATF (basic leucine zipper ATF-like transcription factor)
- CYP2D6 (cytochrome P450 family 2 subfamily D member 6 (gene/pseudogene))

Study: GSE89505
